CPC017 MCF7 6H-emetine-10.0
Homo sapiens, Enrichr library LINCS L1000 Chem Pert

Set type: genes differentially expressed after treatment with a drug or compound
Resource: https://clue.io/

Up-regulated or higher (143):
- AASS (aminoadipate-semialdehyde synthase)
- ABCC6 (ATP binding cassette subfamily C member 6)
- ADH5 (alcohol dehydrogenase 5 (class III), chi polypeptide)
- AKR7A2 (aldo-keto reductase family 7 member A2)
- AMDHD2 (amidohydrolase domain containing 2)
- ANO1 (anoctamin 1)
- AQP1 (aquaporin 1 (Colton blood group))
- ARF3 (ARF GTPase 3)
- ARID5B (AT-rich interaction domain 5B)
- ART1 (ADP-ribosyltransferase 1)
- ATAD3A (ATPase family AAA domain containing 3A)
- ATXN10 (ataxin 10)
- B3GNT1
- BAG4 (BAG cochaperone 4)
- BAP1 (BRCA1 associated deubiquitinase 1)
- BTN2A2 (butyrophilin subfamily 2 member A2)
- C11orf71 (chromosome 11 open reading frame 71)
- C17orf75 (chromosome 17 open reading frame 75)
- C1orf116 (chromosome 1 open reading frame 116)
- CA4 (carbonic anhydrase 4)
- CACNG4 (calcium voltage-gated channel auxiliary subunit gamma 4)
- CACNG5 (calcium voltage-gated channel auxiliary subunit gamma 5)
- CALM1 (calmodulin 1)
- CALU (calumenin)
- CARMIL1 (capping protein regulator and myosin 1 linker 1)
- CCDC59 (coiled-coil domain containing 59)
- CCND2 (cyclin D2)
- CDC20 (cell division cycle 20)
- CDC40 (cell division cycle 40)
- CDK5RAP2 (CDK5 regulatory subunit associated protein 2)
- CENPF (centromere protein F)
- CEP104 (centrosomal protein 104)
- CGGBP1 (CGG triplet repeat binding protein 1)
- CHD8 (chromodomain helicase DNA binding protein 8)
- CHRNG (cholinergic receptor nicotinic gamma subunit)
- CHST2 (carbohydrate sulfotransferase 2)
- COL2A1 (collagen type II alpha 1 chain)
- COLEC12 (collectin subfamily member 12)
- COLQ (collagen like tail subunit of asymmetric acetylcholinesterase)
- COPZ2 (coat protein complex I subunit zeta 2)
- CREB1 (cAMP responsive element binding protein 1)
- CRYGB (crystallin gamma B)
- CSGALNACT2 (chondroitin sulfate N-acetylgalactosaminyltransferase 2)
- CSNK1E (casein kinase 1 epsilon)
- CYLD (CYLD lysine 63 deubiquitinase)
- CYP2A7P1 (cytochrome P450 family 2 subfamily A member 7 pseudogene 1)
- CYP4A11 (cytochrome P450 family 4 subfamily A member 11)
- DDAH2 (DDAH family member 2, ADMA-independent)
- DDX17 (DEAD-box helicase 17)
- DHRS7 (dehydrogenase/reductase 7)
- DKK3 (dickkopf Wnt signaling pathway inhibitor 3)
- DMP1 (dentin matrix acidic phosphoprotein 1)
- DNAAF2 (dynein axonemal assembly factor 2)
- DSTN (destrin, actin depolymerizing factor)
- DUT (deoxyuridine triphosphatase)
- DYRK2 (dual specificity tyrosine phosphorylation regulated kinase 2)
- DYSF (dysferlin)
- EI24 (EI24 autophagy associated transmembrane protein)
- EIF4E (eukaryotic translation initiation factor 4E)
- ELAC2 (elaC ribonuclease Z 2)
- ELF5 (E74 like ETS transcription factor 5)
- EPB41L2 (erythrocyte membrane protein band 4.1 like 2)
- ERAP1 (endoplasmic reticulum aminopeptidase 1)
- ETV2 (ETS variant transcription factor 2)
- FGF5 (fibroblast growth factor 5)
- FGF6 (fibroblast growth factor 6)
- FGFBP1 (fibroblast growth factor binding protein 1)
- FJX1 (four-jointed box kinase 1)
- FLAD1 (flavin adenine dinucleotide synthetase 1)
- FMO2 (flavin containing dimethylaniline monoxygenase 2)
- FOXC2 (forkhead box C2)
- FRY (FRY microtubule binding protein)
- G6PC2 (glucose-6-phosphatase catalytic subunit 2)
- GIN1 (gypsy retrotransposon integrase 1)
- GINS2 (GINS complex subunit 2)
- GLP2R (glucagon like peptide 2 receptor)
- GLRA3 (glycine receptor alpha 3)
- GNG5 (G protein subunit gamma 5)
- GPR107 (G protein-coupled receptor 107)
- GSDMB (gasdermin B)
- GTF2E2 (general transcription factor IIE subunit 2)
- GYPA (glycophorin A (MNS blood group))
- H2BC21 (H2B clustered histone 21)
- H2BC4 (H2B clustered histone 4)
- HDAC6 (histone deacetylase 6)
- HINT1 (histidine triad nucleotide binding protein 1)
- HIP1R (huntingtin interacting protein 1 related)
- HNF4A (hepatocyte nuclear factor 4 alpha)
- HNF4G (hepatocyte nuclear factor 4 gamma)
- HNRNPDL (heterogeneous nuclear ribonucleoprotein D like)
- HOMER2 (homer scaffold protein 2)
- HSF1 (heat shock transcription factor 1)
- INKA2 (inka box actin regulator 2)
- IPO13 (importin 13)
- IQGAP1 (IQ motif containing GTPase activating protein 1)
- ITGB1 (integrin subunit beta 1)
- ITPKA (inositol-trisphosphate 3-kinase A)
- JPT2 (Jupiter microtubule associated homolog 2)
- KCNK1 (potassium two pore domain channel subfamily K member 1)
- KLHDC8A (kelch domain containing 8A)
- KLHL21 (kelch like family member 21)
- KRT10 (keratin 10)
- KRT84 (keratin 84)
- LAP3 (leucine aminopeptidase 3)
- LINC00115 (long independently transcribed non-coding RNA 115)
- NABP1 (nucleic acid binding protein 1)
- NCK2 (NCK adaptor protein 2)
- NFIB (nuclear factor I B)
- NOX4 (NADPH oxidase 4)
- NOX5 (NADPH oxidase 5)
- NUDT7 (nudix hydrolase 7)
- NUP93 (nucleoporin 93)
- ODR4 (odr-4 GPCR localization factor homolog)
- PAGR1 (PAXIP1 associated glutamate rich protein 1)
- PGM5 (phosphoglucomutase 5)
- PLCB3 (phospholipase C beta 3)
- PMVK (phosphomevalonate kinase)
- PNP (purine nucleoside phosphorylase)
- POLR1C (RNA polymerase I and III subunit C)
- PRCP (prolylcarboxypeptidase)
- PRKAR1B (protein kinase cAMP-dependent type I regulatory subunit beta)
- PSMA7 (proteasome 20S subunit alpha 7)
- PTPRF (protein tyrosine phosphatase receptor type F)
- PWP1 (PWP1 homolog, endonuclein)
- QTGAL (queuosine-tRNA galactosyltransferase)
- RAB5A (RAB5A, member RAS oncogene family)
- RAD50 (RAD50 double strand break repair protein)
- RAMP2 (receptor activity modifying protein 2)
- RAP2A (RAP2A, member of RAS oncogene family)
- RASL12 (RAS like family 12)
- RBM10 (RNA binding motif protein 10)
- REG1CP (regenerating family member 1 gamma, pseudogene)
- RPA1 (replication protein A1)
- SYK (spleen associated tyrosine kinase)
- SZRD1 (SUZ RNA binding domain containing 1)
- TAF1A (TATA-box binding protein associated factor, RNA polymerase I subunit A)
- TAF4 (TATA-box binding protein associated factor 4)
- TLCD3A (TLC domain containing 3A)
- TSC22D3 (TSC22 domain family member 3)
- UGCG (UDP-glucose ceramide glucosyltransferase)
- WASHC4 (WASH complex subunit 4)
- XBP1 (X-box binding protein 1)
- ZNF821 (zinc finger protein 821)

Down-regulated or lower (115):
- AAK1 (AP2 associated kinase 1)
- AATF (apoptosis antagonizing transcription factor)
- ACAA1 (acetyl-CoA acyltransferase 1)
- ACTL7A (actin like 7A)
- ADD3 (adducin 3)
- AFF1 (ALF transcription elongation factor 1)
- AGK (acylglycerol kinase)
- AGRN (agrin)
- AHNAK (AHNAK nucleoprotein)
- AJAP1 (adherens junctions associated protein 1)
- AKAP13 (A-kinase anchoring protein 13)
- AKR7A3 (aldo-keto reductase family 7 member A3)
- ANKRD12 (ankyrin repeat domain 12)
- AOAH (acyloxyacyl hydrolase)
- APEH (acylaminoacyl-peptide hydrolase)
- APOC4 (apolipoprotein C4)
- ARL1 (ARF like GTPase 1)
- ARPC2 (actin related protein 2/3 complex subunit 2)
- ASAP3 (ArfGAP with SH3 domain, ankyrin repeat and PH domain 3)
- ASS1 (argininosuccinate synthase 1)
- ATP2C1 (ATPase secretory pathway Ca2+ transporting 1)
- ATP6V0A2 (ATPase H+ transporting V0 subunit a2)
- BEGAIN (brain enriched guanylate kinase associated)
- BMP8A (bone morphogenetic protein 8a)
- BRCA2 (BRCA2 DNA repair associated)
- C5 (complement C5)
- CASK (calcium/calmodulin dependent serine protein kinase)
- CASP6 (caspase 6)
- CBFA2T2 (CBFA2/RUNX1 partner transcriptional co-repressor 2)
- CD55 (CD55 molecule (Cromer blood group))
- CDC14A (cell division cycle 14A)
- CDC14B (cell division cycle 14B)
- CDC23 (cell division cycle 23)
- CDHR1 (cadherin related family member 1)
- CENPC (centromere protein C)
- CHKA (choline kinase alpha)
- CIB2 (calcium and integrin binding family member 2)
- CIZ1 (CDKN1A interacting zinc finger protein 1)
- CLEC1B (C-type lectin domain family 1 member B)
- CLTA (clathrin light chain A)
- COL14A1 (collagen type XIV alpha 1 chain)
- COPB2 (coat protein complex I subunit beta 2)
- CORIN (corin, serine peptidase)
- CPNE6 (copine 6)
- CPOX (coproporphyrinogen oxidase)
- CRISP3 (cysteine rich secretory protein 3)
- CRK (CRK proto-oncogene, adaptor protein)
- CRYBB1 (crystallin beta B1)
- CSF1 (colony stimulating factor 1)
- CST5 (cystatin D)
- CUL3 (cullin 3)
- CYLD (CYLD lysine 63 deubiquitinase)
- CYP2R1 (cytochrome P450 family 2 subfamily R member 1)
- DHRS2 (dehydrogenase/reductase 2)
- DNAJB1 (DnaJ heat shock protein family (Hsp40) member B1)
- DNAJC9 (DnaJ heat shock protein family (Hsp40) member C9)
- DNTTIP2 (deoxynucleotidyltransferase terminal interacting protein 2)
- DPF2 (double PHD fingers 2)
- DSP (desmoplakin)
- DVL1 (dishevelled segment polarity protein 1)
- EIF2B3 (eukaryotic translation initiation factor 2B subunit gamma)
- EIF4B (eukaryotic translation initiation factor 4B)
- ELK4 (ETS transcription factor ELK4)
- EML3 (EMAP like 3)
- ENPP1 (ectonucleotide pyrophosphatase/phosphodiesterase 1)
- ERAL1 (Era like 12S mitochondrial rRNA chaperone 1)
- FAM114A2 (family with sequence similarity 114 member A2)
- FAM135A (family with sequence similarity 135 member A)
- FAM182B (family with sequence similarity 182 member B)
- FASTKD1 (FASTK mitochondrial RNA regulator 1)
- FXYD5 (FXYD domain containing ion transport regulator 5)
- G3BP2 (G3BP stress granule assembly factor 2)
- GOSR2 (golgi SNAP receptor complex member 2)
- GPR85 (G protein-coupled receptor 85)
- GRID2 (glutamate ionotropic receptor delta type subunit 2)
- GYG2 (glycogenin 2)
- H2BC8 (H2B clustered histone 8)
- HDLBP (high density lipoprotein binding protein)
- HFE (homeostatic iron regulator)
- HLA-DRA (major histocompatibility complex, class II, DR alpha)
- HSPH1 (heat shock protein family H (Hsp110) member 1)
- HUS1 (HUS1 checkpoint clamp component)
- IKBKE (inhibitor of nuclear factor kappa B kinase subunit epsilon)
- INF2 (inverted formin 2)
- ING1 (inhibitor of growth family member 1)
- KCNJ12 (potassium inwardly rectifying channel subfamily J member 12)
- KIF1B (kinesin family member 1B)
- KIFBP (kinesin family binding protein)
- LHFPL6 (LHFPL tetraspan subfamily member 6)
- MACF1 (microtubule actin crosslinking factor 1)
- MELK (maternal embryonic leucine zipper kinase)
- NAV2 (neuron navigator 2)
- NAXD (NAD(P)HX dehydratase)
- NOTCH1 (notch receptor 1)
- OLFML2B (olfactomedin like 2B)
- PLPP1 (phospholipid phosphatase 1)
- PPP2R5D (protein phosphatase 2 regulatory subunit B'delta)
- PRKACA (protein kinase cAMP-activated catalytic subunit alpha)
- PRUNE1 (prune exopolyphosphatase 1)
- PTPRC (protein tyrosine phosphatase receptor type C)
- PTPRJ (protein tyrosine phosphatase receptor type J)
- RNMT (RNA guanine-7 methyltransferase)
- SBSPON (somatomedin B and thrombospondin type 1 domain containing)
- SINHCAF (SIN3-HDAC complex associated factor)
- STAT3 (signal transducer and activator of transcription 3)
- STX1A (syntaxin 1A)
- TALDO1 (transaldolase 1)
- TANC2 (tetratricopeptide repeat, ankyrin repeat and coiled-coil containing 2)
- TIMM9 (translocase of inner mitochondrial membrane 9)
- TMEM230 (transmembrane protein 230)
- TRIM2 (tripartite motif containing 2)
- UMOD (uromodulin)
- VCAN (versican)
- ZSCAN18 (zinc finger and SCAN domain containing 18)
- ZSCAN2 (zinc finger and SCAN domain containing 2)
